# CRCGN008_HEPG2_24H:H13

Organism: Homo sapiens
Source: Harmonizome dataset Carcinogenome Chemical Perturbation Carcinogenicity Signatures
Set type: small molecule perturbation
Association: gene-small molecule perturbation associations by differential expression of gene following small molecule perturbation
Measurement: gene expression by L1000 assay

(2s)-2-amino-4-(ethylsulfanyl)butanoic acid 21.44 um perturbation at 24 h in HEPG2 (Carcinogenome)

Increased expression (51):
- PPARG (peroxisome proliferator activated receptor gamma)
- PRR15L (proline rich 15 like)
- ADRB2 (adrenoceptor beta 2)
- CCL2 (C-C motif chemokine ligand 2)
- STK10 (serine/threonine kinase 10)
- HERC6 (HECT and RLD domain containing E3 ubiquitin protein ligase family member 6)
- P4HTM (prolyl 4-hydroxylase, transmembrane)
- MLLT11 (MLLT11 transcription factor 7 cofactor)
- CD40 (CD40 molecule)
- NMU (neuromedin U)
- ZFP36 (ZFP36 zinc finger CCCH-type)
- EGF (epidermal growth factor)
- PLSCR1 (phospholipid scramblase 1)
- LOC122526780 (uncharacterized LOC122526780)
- PFKL (phosphofructokinase, liver type)
- CYCS (cytochrome c, somatic)
- NPDC1 (neural proliferation, differentiation and control 1)
- ANO1 (anoctamin 1)
- ISG15 (ISG15 ubiquitin like modifier)
- IKBKE (inhibitor of nuclear factor kappa B kinase subunit epsilon)
- POLR2K (RNA polymerase II, I and III subunit K)
- CORO1A (coronin 1A)
- DDX60 (DExD/H-box helicase 60)
- MX1 (MX dynamin like GTPase 1)
- OAS2 (2'-5'-oligoadenylate synthetase 2)
- GATA2 (GATA binding protein 2)
- IFI44L (interferon induced protein 44 like)
- SYT17 (synaptotagmin 17)
- IFI44 (interferon induced protein 44)
- H2BC12 (H2B clustered histone 12)
- VEGFD (vascular endothelial growth factor D)
- AAMP (angio associated migratory cell protein)
- COX17 (cytochrome c oxidase copper chaperone COX17)
- SRC (SRC proto-oncogene, non-receptor tyrosine kinase)
- BZW2 (basic leucine zipper and W2 domains 2)
- METTL1 (methyltransferase 1, tRNA methylguanosine)
- APP (amyloid beta precursor protein)
- TM4SF5 (transmembrane 4 L six family member 5)
- ADAP2 (ArfGAP with dual PH domains 2)
- LY6H (lymphocyte antigen 6 family member H)
- CENPM (centromere protein M)
- PCNT (pericentrin)
- MCMBP (minichromosome maintenance complex binding protein)
- DAAM1 (dishevelled associated activator of morphogenesis 1)
- USP18 (ubiquitin specific peptidase 18)
- EHD4 (EH domain containing 4)
- UBE2E1 (ubiquitin conjugating enzyme E2 E1)
- IFI6 (interferon alpha inducible protein 6)
- CCL19 (C-C motif chemokine ligand 19)
- HPGD (15-hydroxyprostaglandin dehydrogenase)
- SLC25A14 (solute carrier family 25 member 14)

Decreased expression (30):
OXA1L LDHD CNDP2 NT5DC2 PCNA ADI1 THAP11 HLA-DMA ZNF586 CCNB2 WASHC4 ALDH1A1 FBXL12 ARID5B FIS1 S100A4 RGS2 ACAA1 HSPA8 MAP7 SUPV3L1 CTNNAL1 ACLY CDC25B ST6GALNAC2
ANGPTL7 ITGB1BP1 ERCC6 HAUS4 LAPTM4A
